Organism: Homo sapiens
Source: Enrichr library HDSigDB Human 2021
Set type: gene signatures collected for Huntington's disease research
Resource: https://www.hdinhd.org/

Genes (1668):
SRPRA, QTRT1, CAPN12, BAD, COMMD1, CYFIP1, TEPSIN, BTN2A3P, UBE2S, HLA-DMA, KIFC2, PYROXD2, DNAJC4, TTF2, CACNA2D4, TRIOBP, RUSF1, VAV2, CCL3L1, CYBRD1, NIT2, CLEC6A, HGS, HDC, IRF3,
ARHGAP30, TTC39B, FAM234A, DOK2, SLC1A3, RRP12, CAMKK2, COL18A1, IGFBP7, MPDU1, P2RX4, E2F2, CSTB, RGL1, GRN, CYGB, FCN2, REXO1, SIGIRR, PTGES2, SLX1A, CD81, TNK2, GPS2, ADGRB3,
OR2F2, LGALS2, TMEM51, CFP, MAPK8IP3, UCK1, GPS1, TPSAB1, BCL2L1, SHB, NDUFA3, WDR91, NSUN5P2, CD72, PAX8, HGH1, BCAP31, FBXO6, UAP1L1, MSR1, NADK, SLC26A11, CEP250, SERTAD1, NME3,
HK3, TMEM163, METTL3, OSBPL7, CDK5RAP3, PIGG, TBC1D10C, OAF, CHST14, CACNA2D3, PREX2, NME2, ELANE, CAVIN3, GSS, TRIM14, AGAP3, DHX38, PBX4, IFFO1, BTN2A1, NT5DC2, P2RY13, PEX11A, CNRIP1,
LAT, FXYD6P3, ZNF8, PIGT, DNPH1, PMFBP1, IL1R2, NOC4L, CSH1, SMAD1, CSTF3, CFAP46, IKBKE, NLRX1, DESI1, MUC1, NMBR, SHFL, ARMH1, OR13J1, SPAG7, NUDT14, TKFC, SLC33A2, PTPRJ,
SAP30BP, ELP6, COMTD1, ANKRD33, MS4A6E, LGALS9, DHX58, CTSC, DMAC1, SLC7A7, APEX2, CYBC1, FHIP2B, IFI30, ANAPC11, ABCC3, RNASEH2A, MAN1B1, MITF, PTPN7, SRRM2, CCDC24, GPR68, MUC20, MGAT1,
RAB20, LY96, NUCB1, MRPL23, LPCAT4, MLLT6, HYAL2, DOCK5, FCGRT, PEX5L, TMEM134, SUPT5H, POLE4, FCGR2B, SPR, CXCL10, ZNF513, CYP2S1, WASHC1, TRAF3IP3, TSC2, ABI3, GLB1, CCS, FAM24B,
STMN3, SPRYD3, BEST3, SIGLEC6, SH3PXD2B, EMP3, LTBP3, SULT1A3, AVP, ZMIZ1, E4F1, ABCA7, URM1, KCNC4, SLC25A22, SPHK2, WRAP73, APOC2, ENG, P2RX1, ARFGAP1, MARCHF2, RAB32, WDR27, IL11RA,
TNFAIP2, TUBGCP6, CAMK1, ADORA2B, ADAT3, TMEM80, GPBAR1, TRIM7, LYL1, ANO9, SLC23A2, TMEM138, PLAU, SPRED1, GM2A, MYO1F, CARMIL2, RFXANK, ENO2, IDH3G, FAM156B, POFUT2, ITGA5, TRIM34, SDS,
ZDHHC16, POLM, SLC29A2, BLOC1S1, PSMB8, PPARG, PRG2, SEMA6B, PNKP, RAB24, PFKL, MMP14, CGGBP1, PRAM1, EDEM2, CCL8, SRM, ALS2CL, RPS19BP1, C1QTNF1, RANGAP1, SEC24C, ODF2L, RER1, PTPN6,
TMC6, ACAA1, HPS4, NADSYN1, SGSM3, AOC1, TMC8, HK1, COQ9, CCDC136, RAD9A, MAB21L4, DENND6B, ZNF579, CORO1A, CCL3L3, YIF1B, MAN2B1, ELF4, ZBTB48, ALDH16A1, CTSK, PTCD1, PARP12, FAM174C,
AHSA2P, DGCR6, ZNF317, ELOVL1, CD300LF, GALK1, TMEM9, CSRP1, APBA3, TMEM234, HSCB, CD207, LONP1, RPS6KA2, AMT, NME8, ZP2, ASCL2, RNF123, RECQL5, MAD1L1, DHRS9, SLC22A16, NUP85, KRTAP10-6,
SLC5A6, VKORC1, ACTA2, ATAD3B, RSRP1, MYRFL, TMEM176A, IDS, SFT2D3, KRT86, GBA2, ZNF213, SIGLEC1, VARS2, PILRB, SLC46A1, ZNF282, FASTK, RFX1, TMEM175, KRTCAP2, SERPINH1, POLR2E, TINF2, MS4A4A,
HCFC1R1, PSEN2, LAMP2, TSC22D3, GBP3, CELF6, NRROS, CEL, TRPV4, TCIRG1, CSNK2B, TTLL4, PTDSS2, CCDC172, GLMP, TNFSF13B, TUBB3, ZFHX3, PWWP2B, GH2, MPP1, PIGQ, GNA15, FAM20C, ROBO3,
NDN, IMPDH1, IGSF6, MRPL43, LAIR2, CDC25B, MCRIP2, NLGN2, LGALS3, DNAH1, JMJD7-PLA2G4B, CD63, OR8K5, PSRC1, PIDD1, GLA, FAM174A, OPLAH, CPNE9, GMIP, RASSF4, DPAGT1, ATP13A2, JUP, FKBP4,
HS3ST2, KRTAP10-2, SAMM50, NR1H3, LGALS9C, DPEP2, SULT1A4, STK25, EXOSC5, NDUFB3, CCL18, ACOX3, TSPO, DXO, PLCB2, GNPTG, SGPL1, MRTFA, AP5S1, SLC52A1, CPSF1, NFASC, EIF5AL1, CTPS1, MED25,
SLC26A6, SPATS2L, ATP13A1, MS4A2, SEMA4A, ZNF205, CHST13, STK11IP, TPTE, INTS11, PLA2G4B, NFKBID, COMT, TMEM141, NISCH, RNASE4, MAP3K20, MYG1, ANGEL1, NOTCH4, LHFPL2, KATNB1, CCDC7, HRH1, ASB17,
SMARCC2, RHBDF2, SF3A2, BASP1, DNAJC5, LILRA1, NOS2, PPP2R3B, TM9SF1, ZFYVE1, LILRB2, ITGB5, WASH2P, TESC, ARMCX4, ZBTB46, RGS11, ZG16B, NPC1, GPNMB, HPCAL1, FAH, SERPINF1, KRT1, FGFRL1,
PTOV1, TMEM101, RTP4, PLBD2, CAPN3, KCTD13, PLD1, IFTAP, NLRP2, PAXX, PGLS, IMP4, CIB1, PLEKHO2, TNFSF13, LILRB1, CDK10, EVA1B, SPAG5, TREX2, GALC, IFITM2, BAIAP2L2, IL3, GCHFR,
CLMN, CDH17, MSL3, ARHGAP33, VKORC1L1, OSGIN1, RIPK3, LRPAP1, HEMK1, C2, LPAR1, CD33, SLC6A12, BYSL, SLC36A1, SLC38A7, LIPA, NCF4, ENO3, SIVA1, HSD17B10, ALDH3B1, TCN2, SLC35B1, HTRA2,
SLC35A4, EMILIN1, ANKZF1, LRRC61, CYTL1, ATIC, MTX1, KLHDC7B, RFNG, RASAL1, CD300A, NCEH1, ATP6V0A1, PLOD1, GAB3, KRTAP10-5, ARHGAP31, DEF8, SMAD6, UBTD1, COL6A2, CSH2, AXL, CD244, EIF3B,
ARHGAP10, TNS1, GAK, MICAL1, TYMP, CLPTM1, FERMT3, DOK3, PLAUR, LTK, NDUFS7, SKAP2, BCS1L, SDC4, CCDC88B, FZD2, MYO7A, MGLL, GHDC, IRF5, CXCL9, NLRP1, SLC25A28, NSUN5, PLA2G4C,
MGST1, BATF2, CAD, GNRH1, MMD2, SPI1, DUS1L, TREM2, FHL3, LOXL3, NECTIN2, HLA-DRB4, IDUA, TRPV2, PGAP6, RBCK1, MOB3C, FAHD2A, PCBD1, BRMS1, MVP, STXBP2, MRPL24, RPS6KA4, OR6N2,
PGD, TCEAL9, ZNF692, TRAP1, FAHD2B, TRIM21, ZNF446, ABHD14A, KRTAP10-11, ATAD3A, HLA-DRB1, LILRA3, GALT, TNFRSF21, NEIL1, JOSD2, TNS3, SUSD1, MTRR, SLC9A9, USP5, CKS1B, ERCC2, RTL8C, RASSF7,
PRKCD, RNF166, POMGNT1, MVB12A, ICAM5, TTC23, STAB1, ZNF185, TYROBP, IDH3B, MMP9, KRTAP10-12, ARHGAP27, CHCHD6, TYK2, GH1, WFDC8, FICD, JADE2, RNF152, P4HA2, SRPX, OSTN, TMEM140, TCEA2,
PARP10, LIMK1, GZMK, BAG6, NINJ2, SAMD4A, TMEM143, ABHD12, MGRN1, NCKAP1L, TP53BP1, UPF1, PCED1A, ANKRD22, CFAP61, TRIM46, GFUS, CREG1, FIZ1, SLC20A2, SPINT2, MOGS, GUSB, NUBP1, ATP8B4,
RAB4B, MRPL27, LRSAM1, SMG5, VPS45, SLC67A1, MYO1G, DYSF, MAF, IL4I1, SLC37A1, TMEM205, ARRDC4, GSTM2, PHACTR1, DHX34, SLC16A11, PEPD, APOC1, DNPEP, TPGS2, GBP1, COMMD9, EFTUD2, AOAH,
ADRM1, HEXD, SLC41A2, FBXL6, CLUH, OR1N1, WFDC9, NAALADL1, MLPH, PKD2L1, STRADA, FCGR2A, STK36, ZKSCAN4, PDE6H, FBXW4, ACD, HAPLN3, SEMA4F, GTPBP2, CLN6, HTR1B, TOP3B, TMEM259, TRAPPC6A,
KATNIP, REXO5, HAGHL, CYBA, PLXNB1, PSME2, RALB, EIF5A, DEFB126, CSHL1, RHPN1, ZMYND15, FGR, ZNF76, LAP3, GUCY1A1, SH3BP1, FOXR2, PLEC, MSRB2, PNMA3, ASAH1, MFSD12, TAS2R7, PDLIM7,
ABCC5, FGL2, TNNT1, TKT, GMPPB, AKAP8L, CD300C, PCDH7, ZMYND10, FBXO44, TRIM47, RTL8B, MMP25, GPR162, BRD9, ZC3HC1, RNF183, SLC29A1, NSDHL, INO80E, PEX10, LZTR1, MYO1A, PNPLA7, REEP4,
KCNN4, SLC25A39, CASKIN2, GPX1, BTN2A2, ZSCAN26, GMPPA, ATL3, PRSS30P, SLC11A2, IKBKG, EMP1, METTL17, PON2, NCAPH, FCER1G, KAT2A, RNASE1, SIL1, CARD9, PHGDH, NME2P1, COPS6, CMIP, ADORA3,
CLEC12A, FAAH, AXIN1, FIG4, LAD1, TMEM37, VPS9D1, CFB, CNKSR3, LAS1L, CLDN23, CA10, MBD6, KCTD2, LILRA4, DHRS4, DUS3L, CBR1, CAPN11, IDH2, WASH4P, MYDGF, LZTS2, RRBP1, PARP3,
RNH1, PCOLCE, G6PC3, SLC43A2, F12, CTSH, FXYD6, TANGO2, SPATA20, UBA7, ANKHD1-EIF4EBP3, VAT1, IRF9, IGFLR1, HPS1, DGCR6L, PCK2, ATP5MC1, ZGPAT, NCSTN, TPTE2, OR2F1, SLC3A2, ADGRE1, SNRNP70,
TXNL4B, SHARPIN, VAMP1, CD99L2, TRIM11, ELMO3, P3H1, LIPT1, CTSA, MCM5, CINP, LGALS9B, PSTPIP1, ACAD9, PLEKHG3, DUSP3, CIDEB, APH1B, MAN2C1, PSMA7, PI4K2A, DAB2, SPSB3, LRMDA, WARS1,
PLAGL1, CYC1, SCARB1, GATB, CCL3, KRABD3, CUEDC1, VARS1, NOL12, SLC61A1, SLC37A2, INF2, VAC14, NQO1, CCDC34, TYSND1, NEFH, SYNE4, DRAM1, REC8, TMEM268, NDUFS8, DGAT1, PLEKHG2, AMER1,
CCDC9B, CPA5, POP7, UQCRC1, KRTAP10-4, DHRS11, KRTAP10-3, STOML1, CALHM6, GSDME, DMWD, ZNF653, NRP1, PTMS, NFKBIE, ITGAL, MAMDC4, ZNF688, GSDMD, VPS33B, MRPS26, SLC39A11, BRPF1, PLXNA3, KMO,
MT2A, GLRA3, SCCPDH, METTL27, ABCA2, FEZ2, EFEMP2, ATG7, CDC20, PWWP3A, METRNL, DHRS4L1, SLAMF8, TOLLIP, ZDHHC24, SERPINB6, SSC4D, AVPI1, TUBG1, POLRMT, TAPBP, SCO2, CYB561D2, TARBP2, ARHGAP9,
GPAA1, TPRA1, GBGT1, SLC2A9, PRXL2B, PRKAG1, HAVCR2, SNRNP25, PSME3, IFITM3, COPRS, RFX5, PSMC3IP, SHKBP1, NUDT16, CHTF18, CTSZ, PGAP3, TOMM40, ALKBH6, ERCC1, LGALS1, CXCR3, CCR3, CFAP410,
TRIM26, PLTP, DVL3, NEUROD2, TLR5, C1R, FHIP1B, CYP27A1, STARD8, TSPAN4, ZNF335, WDR97, KRTAP10-9, RBP1, PARVG, APOBR, C1QTNF6, POLE, LRRC25, DHRS4L2, RPUSD1, PDPN, CYB5R3, IFT43, CHMP6,
MTLN, MCRS1, MOK, CENPS, PLA2G7, SULT1A1, NMRAL1, TUBG2, DENND1C, FGGY, NAGK, PARVB, CLEC1A, PDIA6, MERTK, FAM193B, OSBPL5, WDR81, SRC, KLHDC4, PGGHG, ATP6V1D, CNTNAP1, TIMP1, IRAK1,
FCER1A, SORT1, BRICD5, ARSA, HLA-DOA, ARHGEF2, PTRH1, CACNA1I, LAMB2, VPS4A, CIMAP1B, FLII, HLA-DRB5, UCN3, TMEM219, PLEKHG4, ARPC4, CLEC11A, NDUFV1, TNFRSF1A, EMILIN2, CISH, HMGCL, MTCH1, MVB12B,
YJEFN3, SMARCD3, LAMTOR1, CDA, MB, THNSL2, DDX41, CTRL, FASN, SLCO2B1, TNNC1, RASGRP3, MYOF, SLC35F3, SELENOO, OSCAR, CXCL11, MB21D2, MLH1, RALGDS, SLC49A4, GNGT2, PIN1, LAG3, ARHGEF11,
UQCR11, THOP1, MPHOSPH6, TRMT1, CSAD, RAD51AP1, TUBB4B, KIF2B, HLA-DRB3, BHLHE41, TSPO2, ACCS, RABL6, CBFA2T3, IFI35, FCGR2C, PDCD1LG2, IDO2, MAP4K1, LAIR1, UBXN6, ABR, PMP22, TEDC1, NRBP2,
UROD, SLC27A1, FBP1, METTL26, RMDN3, ANPEP, TCF25, PCED1B, CABIN1, MRPL37, ZNF503, NUDT16L1, ATP9B, IKZF4, TRMU, DAGLA, XPO5, GSN, DTX3, ATP6V0C, ZNF746, PEX14, TBC1D2, NAGLU, IQGAP2,
ASPSCR1, SOAT2, NELFB, ADCK5, ROMO1, SLC49A3, IPO13, CLEC4A, ASCL4, RELN, RPUSD3, FN3KRP, LILRA2, EXOC3, CUL9, SERPINA1, FOLR3, HPS6, ZFYVE19, CIITA, WNT10A, LILRA6, SYTL1, PAN2, AKR1A1,
CDCA5, FOXRED1, LGALS3BP, ANO10, NINJ1, TRABD, ATP6AP1, DHRS7B, TAF10, VSIG4, PDIA4, U2AF1L4, TOR3A, VPS28, SH3TC1, ACY1, CD151, LHX3, RENBP, C1RL, FAAP100, SFXN3, ASGR2, IGFALS, SH2D4B,
DDRGK1, MT1X, KRTAP10-8, SPARC, FLVCR2, DUSP23, SSH3, PLXNA1, TIMMDC1, TAF1C, KHNYN, RRP9, RGL2, MICALL1, CMKLR1, RNF214, FABP4, COX15, M1AP, AGTRAP, MYH3, PDXK, CAPG, DMAP1, C1S,
ARHGAP4, CCL2, CLDN15, TMEM161A, PHF19, RNASE6, TM7SF2, EHD4, NFKB2, C1QA, ZKSCAN3, TSPAN32, GRINA, CYTH4, ATP6V0D2, CSK, PPM1M, PSMD1, PNKD, TRPM4, PCCB, CD209, SLC15A3, TESK1, CNDP2,
TRERF1, ZAP70, NAGPA, CEBPA, FUOM, TPM2, MIGA2, ALG3, CLDN17, ATG16L2, EML3, CTNS, APBB3, SPNS1, SLC7A8, GLYCTK, ANGPTL6, SLC2A8, ODF2, ANKHD1, PAQR4, ACP5, KIRREL2, MC2R, AIF1,
TAB1, MCM2, OGFR, TNFRSF25, ITSN1, TELO2, CORO1B, FCN1, FUT4, HNMT, ASCC2, BCAT2, HSPE1, RRAS, PLEKHO1, WDR6, SDF4, S100A13, ABCD1, BCL2L2, HOMER3, KCNK6, PHYKPL, COLEC12, ZNF593,
HS3ST1, ABHD16A, WDR46, KRTAP10-1, PTPRO, GAA, RPRML, ZNF112, STRN4, LAMP5, SULT1A2, ATP2A2, CST7, EPHB2, SUGP2, FCHO1, PLA2G15, MS4A6A, PEMT, LAMTOR4, XCL1, C3, RDH13, KRTAP3-3, ZEB2,
HDGF, AP2M1, VPS39, PTPN23, TRIP6, ACOT11, SLC8B1, ATOX1, TAOK2, GASK1B, ANXA2P2, SNX11, COX8A, PI4KB, ZNF35, RPS21, UNC13D, MAT2A, DDX56, ADAP2, WASH3P, SLC25A19, MST1L, DCPS, RNF19B,
MYO9B, SLC25A34, ALDH1A1, SRRT, BCL3, FES, TPSB2, MACROH2A1, ACVRL1, TUT1, PIWIL2, SLC47A2, CD2BP2, NEK6, RMND5B, VPS41, NPL, NEU1, MCRIP1, HTRA1, HSPA1L, UTS2, VAMP5, CLCN7, ROGDI,
KRTAP10-10, FAM156A, BEST1, ANTKMT, ZNF524, KRT72, HSD17B14, TMEM255B, UROS, IFT122, ADAM15, SLC31A2, ZDHHC8, COG7, DYNLRB1, YJU2, DHX35, ZNF787, COG4, MGST2, TM6SF1, LTBR, HAPLN4, EXOC7, VPS26B,
FIS1, CD163, OLFML2B, CLEC10A, SPATA22, CDH23, CENPS-CORT, PNPLA6, SPIRE1, LRRC9, NEURL1, ALDH2, STOML2, C1QB, LTB4R, AP1G2, SUV39H1, WASH6P, CYSTM1, SNX8, WDR45, NELFE, HCLS1, ERAS, KMT5C,
EPN1, CLEC5A, SETDB1, SEC31B, MPV17, ADCY4, LILRB5, MIB2, MAPK13, PMM2, TTYH3, PACS2, UCP2, ZNF880, ADAP1, ZBTB17, NLRP7, DENND2D, NDUFB7, RBP7, NAA10, PCSK7, HYI, SLC27A3, SARS2,
WDR13, SLX4, ARHGEF19, ERAL1, CORO6, FOLR2, RAB3IL1, ACADVL, CPSF2, ARHGDIA, CRELD1, COLQ, ZDHHC7, LPAR6, ATP5MC2, TBCD, TEX264, MLKL, AFG3L2, FDX2, CPLX3, DNAJB12, ZNF691, RTL8A, GAS6,
MS4A4E, KIAA0513, CTSD, LMNA, RHOT2, CLDND2, MOV10, HACL2, ATAD3C, KCTD17, FRS3, VPS52, UCKL1, DECR2, PRXL2A, IL27RA, DTD1, RNASEK, VAMP8, CPQ, GIMAP6, ZIC3, AP3M1, P4HB, DRG2,
LMF2, TXNRD2, GABBR1, SBNO2, SH3BP5L, EEPD1, TNFRSF14, RCN1, GMPR, SLC39A3, WHR1, FDXR, LTBP4, RASGRP2, SDSL, TAGLN, ANXA2, TBC1D2B, RGS12, CST6, P2RY6, DNASE2, SLC47A1, EPSTI1, GNAS,
ABCC10, DGKZ, LRCH4, ADAMDEC1, TMEM63A, B4GALT7, DPP9, SERPING1, NUPR1, C1QC, SCAMP2, FLAD1, HMOX1, CLDN7, SYNE2, CAPNS1, ADAMTS8, COPS7A, TPCN2, COLGALT1, MCOLN1, CPSF4, GPR84, CES4A, MAPKAPK3,
TTLL12, DIDO1, VRK3, SNHG11, CA11, AK1, CATSPER1, HSF4, DGKQ, LDOC1, HFE, HECTD3, KCNMB1, CYB561A3, FARP1, INO80, RNPEP, SIGLECL1, ARRB1, RDH5, GPR137, UBD, CALU, CRELD2, ATP6V1F,
GSTM4, ITGAM, CLEC4D, TSPAN17, BLNK, DDX39A, ACP2, SNX24, SLC29A3, GIMAP8, ZNF408, IGF2BP2, GDPD3, POLR2I, IGF2BP1, SLC12A9, ADK, BMP1, DPCD, SNX33, COL23A1, EIF6, WBP2, IL18RAP, OSBPL1A,
STARD3, ALOX5, VASH1, FAM24A, ICOSLG, PGF, WDR4, PLCG1, NOXA1, UBTF, POU4F2, SGSH, TRAPPC9, AP2S1, XCL2, CBS, ATP6V0B, DNAJA4, DGKA, XAF1, TPCN1, ATPAF2, BSCL2, MACROH2A2, COL9A2,
PCDHA2, PYCARD, TIFAB, TRAPPC2L, POMT1, TMEM94, DPP7, NME1-NME2, LST1, ALG8, SLC24A4, GUCD1, TP53I13, P4HTM, ETV5, SIN3B, ADA, C5AR1, FAM3A, SMIM29, SLX1B, DAPK1, COL4A5, OAS1, REG3A,
TBCB, FARSA, ZDHHC12, CXXC1, MKKS, BATF, CTSL, FIBP, DAXX, SIGLEC24P, INPPL1, APRT, CD84, LY86, SLC52A2, PIEZO1, WNT10B, NUDT8, CTSV, SASH1, DUOXA1, TFPT, CENPT, MUTYH, NTHL1,
COTL1, GALE, CD40, CAMK1G, GLRA1, ENTPD1, STX5, NUP93, PCYT2, LGMN, INPP5E, LMNB2, RHBDD3, MIER2, GBP2, REG3G, SCAMP3, BOP1, TEF, STAT6, SGSM2, HEXB, CD14, TLR4, OR52E4,
SLC38A10, MST1, ACTR1A, POLD1, PEX11G, NPEPL1, ADHFE1, TGFB3, CPT1B, HCST, SMC5, BRI3, NKG7, SLC17A9, PRSS21, ALG13, ARSB, MIIP

Set: Genes Up-Regulated In HDACi-106 Treated PBMCs From Friedreich Ataxia Carriers Vs Controls GSE30933
Study: GSE30933
